# CRCGN008_HEPG2_24H:O17

Organism: Homo sapiens
Source: Harmonizome dataset Carcinogenome Chemical Perturbation Carcinogenicity Signatures
Set type: small molecule perturbation
Association: gene-small molecule perturbation associations by differential expression of gene following small molecule perturbation
Measurement: gene expression by L1000 assay

3'-methyl-4-dimethylaminoazobenzene 3.08 um perturbation at 24 h in HEPG2 (Carcinogenome)

Increased expression (163):
CDPF1 DDIT4 PMAIP1 E2F2 TRIB3 ABCC5 ADRB2 DDB2 CBR3 INPP1 EZH2 NUDT9 EPHB2 BLCAP CCL2 MLLT11 HERC6 MTHFD2 LCN2 YTHDF1 BACE2 DNAJB2 TERT CXCR4 RPS6KA1
CCDC85B STAP2 TCERG1 UBE2A ADO SNAP25 ABL1 SESN1 KCNK1 NISCH TXLNA STX1A CH25H MAP7 MICALL1 SMARCD2 KIFBP PCK2 FOSL1 ZFP36 CDKN1B KLHL21 KHDC4 ABHD4 APBB2
CYCS KEAP1 VPS28 TUBB6 PSMB8 IER3 PRAF2 SPAG1 FNBP4 TBP PROSER1 TBXA2R KDM7A OASL ALAS1 CEACAM5 BPHL SLC7A11 EIF4EBP1 CDX1 TTC19 NCBP3 TXNRD1 LGALS4 KDM3A
GADD45A KDM5A VAT1 CDC25B ZBTB35 FUT3 SHC1 ULK1 ELAC2 CHN1 MAPKAPK2 CACNA2D2 RCOR1 ULBP2 DYSF CCL24 CPSF4 TP53BP2 MYOM2 AEN SHB IL4R COL16A1 FOXO3 ATP2C2
CKM LPAR2 DUSP14 RRAGA CASC3 GNAI1 SMARCD3 YTHDC1 DNMBP TWF2 RABGEF1 WIPF2 LRFN4 EGR1 CLCA2 SRPK3 TEX10 TRAPPC10 ECD CHEK2 NRBF2 CCNJ POLR1D SQSTM1 PRR15L
DOCK6 ZBTB39 ARAP2 ERCC3 FES CD8A ZNF451 LUC7L2 LRP10 PDCD11 PHAF1 TAF11 NOX1 GUCY2C PYGM CCNF TIGAR FERMT1 HPSE SEL1L3 CSRP3 HBEGF RAP1GDS1 ISLR CUTC
MAD2L1BP MXD1 KLHL41 ENOPH1 NKG7 SMU1 KLHDC4 GPR153 ATF3 SENP2 MEST SLC25A14 NOLC1

Decreased expression (161):
PKIG, MSRA, USP6NL, ADI1, DNAJA3, IARS2, PEG10, CNDP2, PSRC1, ZNF586, DSG2, RSU1, ZW10, PECR, PCNA, MNAT1, HERPUD1, ANO10, RAI14, HMGCR, DNM1L, CBR1, PGM1, GNAS, HMGCS1,
EDEM1, ACAA1, SPAG4, ZMIZ1, S100A4, WDR7, BNIP3, NUCB2, ITFG1, ALDOC, PLS1, PDZD2, SLC25A13, SLC35F2, NR2F6, CLTB, OXA1L, HYOU1, YARS2, ANKRD10, BNIP3L, CCNB1, ASAH1, TCEAL4, PLS3,
SLC39A1, B4GAT1, ZNF91, UGP2, FLOT2, HSD3B1, SMIM10L1, FOS, PSMA5, RHOBTB1, THAP11, PCOLCE2, CYP19A1, PLOD2, DPYD, SNX11, MPPED2, CETN3, HS2ST1, LOC124907782, ENTREP2, PGAM4, PCBD1, LEP, SCARB1,
MINPP1, GLYR1, GCHFR, TRAPPC6A, ATF5, RAB4B, LAMTOR5, OCEL1, AQP5, PFKP, CRELD2, KLHDC2, MAGT1, GTF2A2, SDHB, SLC39A14, FDFT1, SLC35A1, FICD, TMED9, GAP43, PDIA3, LSM6, GCNT2, UBE2L6,
ETS1, AGPAT3, DPM2, PSMD8, MLF2, TMEM230, MRPS35, SLC19A3, CDADC1, ACLY, MRPS27, PCCB, ERBIN, ZNF281, MTFR1, TAGLN2, ID2, B4GALT7, MDH1, CNN3, RIPOR2, TMED7, KL, LIN37, HSPBP1,
NR1H4, ATP6V0C, C2CD5, GNA12, SCGB1D1, BFAR, PRMT1, TUBA1B, ZNF304, SMARCA1, TCTN1, GLDC, CALB2, IPCEF1, ERGIC2, VNN2, ZNF667, AKAP8, KIF14, MDFIC, TSPAN6, MTA1, SYNGAP1, XYLT1, NTAQ1,
EXT1, ZNF415, TRIM52, STAT1, ZFP30, SELENOT, AMDHD2, LGALS14, MTHFD1, SLC35B1, TXNL1
